Organism: Homo sapiens
Source: Harmonizome dataset Tahoe Therapeutics Tahoe 100M Perturbation Atlas
Set type: drug perturbation
Association: gene-drug perturbation associations by differential expression of gene following drug perturbation
Measurement: gene expression by RNA-seq

Increased expression (100):
ACTG1, MYH9, HSP90AA1, RPS12, RPL37A, RPL3, FLOT1, EGFR, SEPTIN9, CPOX, RPS3, KRT18, SLC2A1, AKAP12, LAMA4, RPS17, ITPKC, RPLP2, HSP90B1, RPL9, APLP2, SRRM2, RPL31, HSPA8, RPS23,
PDE4D, ITGB4, VEGFA, IMMP2L, MPRIP, ASPH, CALR, LOC102724023, VIM, EGR1, EFNB2, EEF1G, PLEC, HMGA2, RPS10, MKI67, RPS5, SLC38A2, MYH14, NOP56, FHL2, KRT8, RPL7A, SORL1, PPP1R15A,
CD9, CCSER1, SYNE2, HECTD1, DNAJC5, RPL35, CENPF, DSPP, DST, PHLDA1, SPTAN1, RPS13, ZNF827, ATXN1, RPL27, EFNA5, SMAD3, EIF4B, NTSR1, RPS15A, DOCK5, MCL1, EPHA2, RPS18, RAN,
PPP3CA, SGMS2, EPCAM, H1-2, ZHX2, SOX9, ITGA6, H1-4, RPSA, RPS11, OCIAD2, SAMD4A, NUMA1, B2M, HIP1, IGSF9B, WWOX, HNRNPH1, EEF1A1, PLAUR, RPS8, MAP4K4, NFE2L1, RRM2, RPS19

Decreased expression (100):
- CD55 (CD55 molecule (Cromer blood group))
- HSPA5 (heat shock protein family A (Hsp70) member 5)
- ERO1A (endoplasmic reticulum oxidoreductase 1 alpha)
- TAF1D (TATA-box binding protein associated factor, RNA polymerase I subunit D)
- MGAT5 (alpha-1,6-mannosylglycoprotein 6-beta-N-acetylglucosaminyltransferase)
- PPP2R2A (protein phosphatase 2 regulatory subunit Balpha)
- MARK3 (microtubule affinity regulating kinase 3)
- LMO7 (LIM domain 7)
- GPRC5A (G protein-coupled receptor class C group 5 member A)
- STRN3 (striatin 3)
- PDLIM5 (PDZ and LIM domain 5)
- NR4A1 (nuclear receptor subfamily 4 group A member 1)
- CD36 (CD36 molecule (CD36 blood group))
- PUM2 (pumilio RNA binding family member 2)
- GARS1 (glycyl-tRNA synthetase 1)
- RPL35A (ribosomal protein L35a)
- WDR43 (WD repeat domain 43)
- GOLGA4 (golgin A4)
- OXR1 (oxidation resistance 1)
- COG5 (component of oligomeric golgi complex 5)
- WAC (WW domain containing adaptor with coiled-coil)
- RNF145 (ring finger protein 145)
- ESYT2 (extended synaptotagmin 2)
- ANXA2 (annexin A2)
- RBPJ (recombination signal binding protein for immunoglobulin kappa J region)
- DYRK1A (dual specificity tyrosine phosphorylation regulated kinase 1A)
- UBE2D3 (ubiquitin conjugating enzyme E2 D3)
- USP3 (ubiquitin specific peptidase 3)
- LAMB3 (laminin subunit beta 3)
- KMT2C (lysine methyltransferase 2C)
- OGA (O-GlcNAcase)
- MKLN1 (muskelin 1)
- TXNRD1 (thioredoxin reductase 1)
- BIRC6 (baculoviral IAP repeat containing 6)
- MED13 (mediator complex subunit 13)
- HSPD1 (heat shock protein family D (Hsp60) member 1)
- RAB3GAP1 (RAB3 GTPase activating protein catalytic subunit 1)
- SBF2 (SET binding factor 2)
- RPS4X (ribosomal protein S4 X-linked)
- PARD3 (par-3 family cell polarity regulator)
- SERINC5 (serine incorporator 5)
- RBM39 (RNA binding motif protein 39)
- UBE3C (ubiquitin protein ligase E3C)
- RPS6KA3 (ribosomal protein S6 kinase A3)
- RLF (RLF zinc finger)
- TBL1XR1 (TBL1X/Y related 1)
- PAN3 (poly(A) specific ribonuclease subunit PAN3)
- EIF1 (eukaryotic translation initiation factor 1)
- MATR3 (matrin 3)
- OSBPL3 (oxysterol binding protein like 3)
- RPS6KA5 (ribosomal protein S6 kinase A5)
- SLMAP (sarcolemma associated protein)
- TSC22D2 (TSC22 domain family member 2)
- PPP4R3A (protein phosphatase 4 regulatory subunit 3A)
- NCOR1 (nuclear receptor corepressor 1)
- SLC38A1 (solute carrier family 38 member 1)
- NEMF (nuclear export mediator factor)
- ECT2 (epithelial cell transforming 2)
- MARCHF6 (membrane associated ring-CH-type finger 6)
- PHIP (PHIP subunit of CUL4-Ring ligase complex)
- KHDRBS1 (KH RNA binding domain containing, signal transduction associated 1)
- RPLP0 (ribosomal protein lateral stalk subunit P0)
- PPP2R5E (protein phosphatase 2 regulatory subunit B'epsilon)
- GAPDH (glyceraldehyde-3-phosphate dehydrogenase)
- MLLT10 (MLLT10 histone lysine methyltransferase DOT1L cofactor)
- BRWD1 (bromodomain and WD repeat domain containing 1)
- OXSR1 (oxidative stress responsive kinase 1)
- TMSB10 (thymosin beta 10)
- EZR (ezrin)
- SERPINB1 (serpin family B member 1)
- SCD (stearoyl-CoA desaturase)
- MAP3K2 (mitogen-activated protein kinase kinase kinase 2)
- P4HA1 (prolyl 4-hydroxylase subunit alpha 1)
- ZFAND3 (zinc finger AN1-type containing 3)
- KDM6A (lysine demethylase 6A)
- TRA2A (transformer 2 alpha homolog)
- RAB1A (RAB1A, member RAS oncogene family)
- RICTOR (RPTOR independent companion of MTOR complex 2)
- FOXJ3 (forkhead box J3)
- EREG (epiregulin)
- RPS24 (ribosomal protein S24)
- PABPC1 (poly(A) binding protein cytoplasmic 1)
- NPR2 (natriuretic peptide receptor 2)
- MT2A (metallothionein 2A)
- MTDH (metadherin)
- ARF1 (ARF GTPase 1)
- G2E3 (G2/M-phase specific E3 ubiquitin protein ligase)
- BTAF1 (B-TFIID TATA-box binding protein associated factor 1)
- PAFAH1B1 (platelet activating factor acetylhydrolase 1b regulatory subunit 1)
- HIBADH (3-hydroxyisobutyrate dehydrogenase)
- ZMYM2 (zinc finger MYM-type containing 2)
- GNAS (GNAS complex locus)
- IGF2BP2 (insulin like growth factor 2 mRNA binding protein 2)
- CHD7 (chromodomain helicase DNA binding protein 7)
- XPO1 (exportin 1)
- RSL1D1 (ribosomal L1 domain containing 1)
- NOP58 (NOP58 ribonucleoprotein)
- PSMD14 (proteasome 26S subunit, non-ATPase 14)
- ZNF207 (zinc finger protein 207)
- ZCCHC7 (zinc finger CCHC-type containing 7)

Gene list: Minodronic acid_SW48
Minodronic acid perturbation in SW48 cell line (Tahoe Therapeutics)
